TAK-715
Homo sapiens, Enrichr library LINCS L1000 Chem Pert Consensus Sigs

Set type: genes differentially expressed after treatment with a drug or compound
Resource: https://maayanlab.cloud/sigcom-lincs/#/Download

Up-regulated or higher (246):
ABAT, ACADM, ACTA2, ACTG2, ACTN1, ADCY7, ADD3, AEBP1, AK4, AKAP1, ALG8, ANK2, ANP32A, ANP32E, ANXA6, AP1S2, APOBEC3B, ARHGAP15, ARHGDIB, ARHGEF9, ARMCX1, ASPN, ATP2B4, BARD1, BBOX1,
BLM, BRCA1, BUB1, CALD1, CASP1, CBR3, CCNA2, CCND2, CCNE2, CCNF, CCR7, CD44, CD58, CDC20, CDC45, CDC6, CDC7, CDH1, CDK1, CENPF, CENPU, CEP55, CFAP298, CFLAR, CHEK2,
CILP, CKAP4, CKB, CNN3, COG7, COL4A5, COL4A6, COL6A1, COMMD8, CRELD2, CRYBG1, CSE1L, CSRP1, CSRP2, CTSC, CTSK, CX3CR1, CXCL10, CXCL12, CXCL13, CXCL14, CYB561, CYP27B1, DCTPP1, DCUN1D4,
DHFR, DLD, DLGAP5, DMD, DNASE1L3, DONSON, DPYD, DPYSL2, DTL, EDNRA, EED, EFHD1, ENTPD1, ESD, FABP7, FAM111A, FANCI, FBXL12, FEN1, FERMT2, FRZB, FST, FSTL1, GAS1, GATM,
GBP1, GEM, GINS1, GINS2, GPM6B, GUCY1A1, HELLS, HLTF, HMGB2, HMMR, HPRT1, IFI16, IFI44, IFI44L, IFIT1, IGSF3, IL13RA2, INAVA, ISG15, JCHAIN, JPT1, KCTD12, KIF11, KIF15, KRT81,
LCP1, LCP2, LIG1, LMNB1, LMO4, LPP, LRRC17, LTF, LY75, LYPLA1, MAD2L1, MAP2K6, MARCKS, MCM10, MCM2, MCM3, MCM4, MCM5, MCM6, MEIS2, MELK, MGP, MIS18A, MOCS2, MREG,
MRPL3, MSH2, MTHFD1, MX1, MXRA5, MYH10, NAV2, NCAPH, NEK2, NES, NLRP2, NMI, NREP, NRN1, NRP1, NUSAP1, PAICS, PAK1, PAK1IP1, PALLD, PARP2, PBX1, PCLAF, PCNA, PFN2,
PIK3CD, PIMREG, PLAAT4, PLN, PMM2, PNMA8A, PODXL, POLD3, POLE2, POLG2, POLR3G, PPAT, PRIM1, PROM1, PRRX1, PSMB9, PSMG1, PTGER4, PUDP, RAD51AP1, RASGRP1, RBBP8, RBL1, RBM47, RCAN2,
RCBTB2, RFC3, RFC4, RIN2, RIOX2, RPL10, RPP40, RRM1, RRM2, RRS1, SDC1, SFRP1, SHCBP1, SLC15A2, SLC37A4, SLC43A3, SPARC, SPRY2, SRPX, SRSF1, SRSF7, SUB1, SUV39H1, TACSTD2, TARBP1,
TFDP1, THBD, THY1, TIPIN, TNC, TOP2A, TPX2, TRIM14, TRIP13, TRMT5, TSEN2, TYMS, UBE2C, UNG, VRK1, WIPF1, WWTR1, XPO7, YWHAH, ZWILCH, ZWINT

Down-regulated or lower (245):
TFPI, SFTPB, DDIT3, DNM1L, NCOA3, SLCO4A1, NEU1, UQCRH, ATP6V0B, BMP6, TXNIP, AOPEP, MVP, ASNS, TNFAIP6, ATP13A1, SQSTM1, SECISBP2L, ABCF3, HMOX1, TIMM22, IL1R2, HERPUD1, SIRT2, PPP1R15A,
NPTX2, FUCA1, RGCC, ME1, TMBIM1, SERF2, CLIC3, BSDC1, SLCO3A1, ATP6AP1, SLC48A1, POR, SST, EMC3, BIK, ASS1, IRS2, KLK6, MBNL2, HPSE, KRT20, FLG, COMP, SYBU, TLE4,
SEL1L3, RC3H2, TSPYL2, GAS6, HBB, S100P, TM4SF1, BTG2, EGR1, CD55, CTSA, ACADVL, SMAD7, CPT1A, HBP1, CDKN1A, BTBD3, CFB, KLHL24, NDRG1, BCAS1, SFTPA2, CEMIP, FADS3, SGK1,
ELOVL4, TUT7, TMEM59, CXCL8, EGR3, DNAJB2, NKX2-1, SERPINI1, DSP, WBP2, PPARG, MAP1LC3B, AKAP8L, STAM, UBE2B, GDF15, RNF103, ACSL1, SLC7A11, COPG1, DHCR24, IGF2R, COPS2, SERINC1, ATP1B3,
TXNRD1, RBP4, PUF60, MSLN, SLC12A2, PGC, LOX, ISG20, NR1H2, SIDT2, AP5Z1, NPC1, NAPA, IP6K2, CHI3L1, GPC4, RNASE1, AKR1C1, LRP10, ATP6V1G1, STAR, YIPF3, SEZ6L2, GPNMB, TPRA1,
CBLB, ROBO1, HDAC1, NUPR1, COMT, FOXO4, NSG1, PILRB, ABLIM1, LHFPL2, TGFB1, VWF, MTUS1, RBM48, MYRF, SFTPC, GSN, HSPA1A, GANAB, PNPLA6, TNFRSF11B, TMEM45A, SLC31A2, ARID4B, HYOU1,
CCL20, CDIPT, ABCC1, CFD, WIF1, UQCRB, KDELR1, PDCD4, WDTC1, CALCOCO1, TIPARP, SLC38A2, RETREG2, PAN2, TFF1, EFNA1, RAB5B, DOCK9, GPX2, PRRG1, CRLF1, SEMA3B, ALDH1A1, CACNA2D2, PLOD2,
PIK3IP1, DEF8, CTSE, CYTH2, PERP, SFTPD, BTG1, TPP1, JUNB, GNAI1, IGFBP2, SLC38A1, TLE5, SPINK4, CERS2, CDC34, FOSB, CDKN1C, CDR2L, LGALS4, ABHD4, MT1M, KCNK3, TNK2, CCNL1,
YPEL5, DYNC1H1, TMEM259, PPM1D, PLXND1, TGFBI, FAM53C, TGFA, CHAC1, FXR1, TSC22D3, RABAC1, CLEC2B, COXFA4, KDM3A, TENT5A, GABARAPL1, MARK4, EMC7, ZHX2, NR4A2, ATP6V0A1, GATA2, RPS27L, SLC30A1,
COXFA4L2, PIR, GNLY, WASF1, ETNK1, SDC2, SEC62, NMU, PLD3, RYBP, GOLT1B, EIF2AK3, PF4, AKR1C3, EEF1A2, PLPP2, WNT5A, SAT1, ATG13, SLC39A8
